CPC006 COV644 6H-m-3m3fbs-80.0
Homo sapiens, Enrichr library LINCS L1000 Chem Pert

Set type: genes differentially expressed after treatment with a drug or compound
Resource: https://clue.io/

Up-regulated or higher (101):
FUT9 ZNHIT2 NR0B1 HSD17B14 TGFB2 IDH2 CYP2R1 TNPO2 RBM6 RAB11FIP2 FCGR2C RETREG2 ISL1 DTX3 CYB561 FBLN1 ADAM28 MARCKS AKAP13 HUS1 KPNA6 HES1 CCNF CNOT4 PMP22
NRG1 LHPP CASKIN2 LMAN1 IRS4 ZNHIT6 PMPCA CRB1 CXCR3 FOXG1 ARID1A ARHGAP6 ST3GAL6 IDE BAZ2A CHN1 CDC42BPA KLHL25 ZNF79 LPGAT1 ALPG AKAP8 INPP5D SHTN1 DNAH17
GCAT DOCK6 MYLK CD55 BCL2 ABI2 JMJD6 AP2S1 EDRF1 CIB2 TPI1 TMX1 SYK RAB3GAP1 CCR1 KIF1B ITGB3 MAP2K2 TMPO FMO2 IFNA2 GYG2 WDR26 ZNF10 TRMT5
CPNE3 CLCNKB DST ZNF512B RARB RPA3 SPP1 HFE NR2E3 NPBWR2 KIF20A ITFG2 LBR CENPN ZNF783 ANK1 GABRA4 NTRK2 ASL NR2F6 TMPRSS3 ATP2A3 CAPN3 DUSP3 ATF7IP
EPS8

Down-regulated or lower (127):
MICALL1, BTD, ENPP1, ALOX5AP, CMA1, BGN, DTNB, GINS3, IGFBP3, SLC25A13, MPZL1, CLTB, ABCA6, COMMD8, CDKN1A, SLC27A3, ABCA5, H3C11, ABCC5, CLCN7, BCKDHB, EXT1, GMFB, CRK, CFAP68,
NAXD, RAD9A, RNMT, BTF3P11, GBE1, ADAMTS8, RBKS, FOXM1, CAPZB, UBE3B, ATF5, ABHD17A, STMN1, COL4A6, ABHD6, CDC40, GRN, CRIPT, IGHM, STK38, GNL3L, SMAD3, SPINK2, ADAP1, EPOR,
CLEC1B, SNX11, ADGRE5, SYNRG, ESRRA, KLHL35, PREPL, EP400, ARPC2, GOSR1, BEX4, LINC00574, CDC42EP4, COPS8, AURKA, DSG2, TFEB, CTSE, RELB, BAD, CHIC2, DHFR, ADAM17, ACOT7, TIAM1,
DTL, UBE2J1, TXNRD1, ARMH3, COL4A3, GATA1, ALDOA, GMNN, PWP1, PRX, TALDO1, CNOT6, AMZ2, STK10, GOSR2, DNMT1, CD47, IARS2, ACAA1, NALF2, CBX8, GNAQ, ACSL3, EAF2, BATF,
NR4A3, ARHGEF2, ANKRA2, IKBKB, AMPD3, ERBB2, PSG3, MISP, KYAT3, SMYD3, CCT8, AOX1, CDC16, CEBPZ, CDK5RAP3, GRIN1, SFRP1, AQP5, DENR, YRDC, URI1, KLHL9, BMP2, CHEK1, TANC2,
TRPM3, CHST3
